CENPC
Homo sapiens, Harmonizome dataset CM4AI KOLF21J CRISPRi Gene Perturbation Atlas

Set type: gene perturbation
Association: gene-gene perturbation associations by differential expression of gene A following perturbation of gene B
Measurement: gene expression by RNA-seq

Increased expression (294):
GABRA2, TMEM88, EFCAB8, IL32, KNG1, SPDYE2B, KISS1, GC, RSPH6A, SNPH, TEX38, MFNG, TRIM72, FBLN5, PIK3C2G, ILDR1, ATP2B3, BATF2, SLA, FNDC5, P2RY8, PITX3, RGS11, AHRR, SNAI1,
DRC1, ADAMTS4, CRACDL, NLRP7, IQCJ, DMRTC1B, TMPRSS11F, LRRC55, PAX6, GPR75, HBA1, NXPH4, USP26, HPCAL4, PROKR1, SLC5A1, FGF22, EGFL6, NECAB2, ENPP6, FNDC7, FSCN3, WAS, HLA-DRB5, ETV7,
GYS2, PODNL1, CRYAA, CHRNB2, MYL5, ABCA4, CFAP58, DDX53, CRYGN, SLC44A4, ADH1B, SSTR3, GPR22, GIMAP8, SLC23A3, KCNRG, ADAMTSL2, RPL3L, TMEM217, KCNE4, WNT8B, PANO1, LHCGR, CIMAP2, STING1,
OTOA, TNFRSF11B, EFNB1, ST6GALNAC1, ALX4, IFIT1B, KRABD1, OR51M1, C4orf50, UGT2A1, HNF1B, ASIC4, CRYZL2P-SEC16B, LOC112694756, SPMIP7, LINC02268, MDFIC2, SPAAR, PEAK3, IQCN, CPHXL, TMEM225B, INSYN2B, DIPK1C, PCARE,
CPLANE2, CCDC198, GPR87, TIMD4, PCDHB14, PCDHA9, IL12RB1, COX7A1, TMEM229A, DDX47, ISM2, PLCXD3, FAM153A, TBX21, MEP1B, P2RY2, OVGP1, RHOXF2, PCDHB10, SAMD11, ABHD15, VCX3B, PLB1, CACNG2, CCR3,
TBX6, ZAN, MYH13, C1orf162, OR11A1, MAL, C5orf58, TSSK6, ACKR1, OPRK1, DYDC1, SV2B, ZDHHC11B, DGCR6, TBC1D10C, GOLGA6A, OAZ3, SHISA8, MUC19, CHI3L2, GRIN3B, DNAH10, EDN3, ERICH6, LPAR5,
ITLN2, CALML5, FOSB, ZMYND15, GNG8, OR8H2, NBPF8, TFAP2A, ITGBL1, KRTAP5-10, RBMXL3, ZCCHC12, SIAH3, ITGA11, DEFB135, MSMP, INSL3, C11orf42, SERPINB4, PLA2G2A, FAM151A, GBX2, ALOX12B, FKBP1C, CCDC170,
OR52N1, LGALS14, IFI35, CTRB1, LY96, ITGB3, SLC4A1, RBM20, HTR1B, AGAP2, GSTA1, B4GALNT1, NTN5, OTOP3, CTSW, OCA2, PCDHGB2, CARD6, AOC3, F13A1, OR51I2, C17orf78, GPRC5D, PPP1R3F, FRMPD2,
SYTL4, ZBED6, BCAS1, TRPM1, KCNJ15, CLEC2A, LRRC74B, NPR3, NRSN1, FXYD3, AMER2, CD226, SCN3B, BTBD16, RBM15B, BCO2, P2RY12, DSCAM, GPI, PSMC5, HGF, TNFRSF10C, RAB27B, ZNF774, NPIPB6,
CCDC121, ALS2CL, CHST2, COL8A1, CHRM5, DEK, SYNPO2, NSFL1C, FHL3, SPNS1, MCM5, MRTFA, TIPE3, SRSF2, SEMA3A, HEPHL1, RHCG, ZFX, SLC38A12, GRN, PGD, SERF2, NKAIN4, LRRC66, MGAM,
UQCRHL, PHF10, ISG20, ETS1, PTPRH, COQ8A, RPL24, INTU, TASOR, FANCD2, MPST, NECAP2, VRK3, THAP7, ASIC2, GEMIN4, GRB10, FHDC1, OTULINL, DPAGT1, DBNDD2, TMEM43, ZNF443, COBLL1, TRMT1L,
PCDH7, SMIM15, TENT5B, CDC42EP3, SNN, CEBPG, TOB1, CNIH4, LRBA, PEX16, TOMM7, DYNLL1, FGF14, AKAP8L, COPB1, DCAF13, JUN, GREB1L, MSTO1

Decreased expression (140):
AMOT LTB4R CFAP210 TCTN2 ARHGEF25 LCN2 JAKMIP1 FIMP1 KCNK17 VILL CDH12 HIGD1C ABO ZNF630 ACKR3 CCDC194 C3orf49 RBM46 CD200R1L NTRK2 PPP1R3D INHBE RHCE PSTPIP1 IGF1
VPS37D SLC22A31 TRPC6 TAFA3 ADAM33 SLC25A34 KDM6B MARCHF9 PLD6 CFAP119 SSC5D KIRREL2 GGTA1 BTBD18 FAM110D CYP27B1 CALR3 C1orf116 BHLHE40 AHSP PRRG4 CHPF2 SHOC1 PAF1 SLC38A6
SLC9C1 CEP170 HASPIN CDCA3 PACSIN1 MPLKIP TMEM45A MAGED1 PCDHA12 FANK1 SBSPON NCR1 THAP10 ZNF385C ZNF536 LEAP2 ECE1 AP4M1 SPTLC1 AGMO SACK1F PDS5B ZMYM1 SMYD4 BET1L
NFATC2 BCAT1 EIF2AK1 ZNF273 ZNF347 ALOX12 MAP7D2 ECT2 MRPS22 CSRNP2 MMP23B TMPRSS2 NOMO2 DNAJA4 ZNF235 CSAD TKFC EFNA1 MAL2 CCN2 SMG7 NOL4L SEPTIN1 INPP5J LENG9
KCNJ14 RGS6 CDK6 LYSMD1 SSPN RRAGB PMPCA SLC45A4 ARL2BP PCBP3 MDN1 OGA JRK COQ5 STK39 MTA1 ZNF589 ZNF814 AMT RPA3 TMEM116 ZNG1E GCN1 CTNND1 ROBO3
MECP2 FHOD1 VAT1 CCDC9 PNKP FBXL19 SNRPE SUN1 UBA6 UBE2D2 NCKIPSD MKKS IGF2R BTN2A1 NFAT5
